Gene set: CPC012 HA1E 6H-BRD-K13810148-10.0
Species: Homo sapiens
Database: Enrichr library LINCS L1000 Chem Pert
Set type: genes differentially expressed after treatment with a drug or compound
Resource: https://clue.io/

Up-regulated or higher (127):
- CEP170 (centrosomal protein 170)
- C2CD2L (C2CD2 like)
- PLS1 (plastin 1)
- CBFB (core-binding factor subunit beta)
- CEP57 (centrosomal protein 57)
- NR0B2 (nuclear receptor subfamily 0 group B member 2)
- ELK1 (ETS transcription factor ELK1)
- DNAH3 (dynein axonemal heavy chain 3)
- DCTN5 (dynactin subunit 5)
- CPNE3 (copine 3)
- PEG3 (paternally expressed 3)
- DSG2 (desmoglein 2)
- KIF18A (kinesin family member 18A)
- CTSS (cathepsin S)
- FZD1 (frizzled class receptor 1)
- COL1A1 (collagen type I alpha 1 chain)
- ACOX1 (acyl-CoA oxidase 1)
- HADHA (hydroxyacyl-CoA dehydrogenase trifunctional multienzyme complex subunit alpha)
- ERBB3 (erb-b2 receptor tyrosine kinase 3)
- C5 (complement C5)
- MLLT11 (MLLT11 transcription factor 7 cofactor)
- ZNF816 (zinc finger protein 816)
- C6orf47 (chromosome 6 open reading frame 47)
- IGSF3 (immunoglobulin superfamily member 3)
- PTPRC (protein tyrosine phosphatase receptor type C)
- TCP10L3 (t-complex 10 like 3 (pseudogene))
- C6orf120 (chromosome 6 open reading frame 120)
- FASTKD5 (FASTK mitochondrial RNA regulator 5)
- FOSL2 (FOS like 2, AP-1 transcription factor subunit)
- TGFB2 (transforming growth factor beta 2)
- PROM1 (prominin 1)
- ATP6V0E1 (ATPase H+ transporting V0 subunit e1)
- MCOLN1 (mucolipin TRP cation channel 1)
- AP1S1 (adaptor related protein complex 1 subunit sigma 1)
- ADH5 (alcohol dehydrogenase 5 (class III), chi polypeptide)
- CYP1A2 (cytochrome P450 family 1 subfamily A member 2)
- ANKRA2 (ankyrin repeat family A member 2)
- DRD1 (dopamine receptor D1)
- ADAMTS8 (ADAM metallopeptidase with thrombospondin type 1 motif 8)
- PATJ (PATJ crumbs cell polarity complex component)
- GRK6 (G protein-coupled receptor kinase 6)
- ARID1A (AT-rich interaction domain 1A)
- REX1BD (required for excision 1-B domain containing)
- KLHL20 (kelch like family member 20)
- KDM6A (lysine demethylase 6A)
- NOLC1 (nucleolar and coiled-body phosphoprotein 1)
- TCF21 (transcription factor 21)
- P2RY2 (purinergic receptor P2Y2)
- AURKA (aurora kinase A)
- APOA1 (apolipoprotein A1)
- AAK1 (AP2 associated kinase 1)
- CCDC144A (coiled-coil domain containing 144A)
- KAT6B (lysine acetyltransferase 6B)
- GJB5 (gap junction protein beta 5)
- VCAM1 (vascular cell adhesion molecule 1)
- CDK13 (cyclin dependent kinase 13)
- TMEM97 (transmembrane protein 97)
- ASRGL1 (asparaginase and isoaspartyl peptidase 1)
- XK (X-linked Kx blood group antigen, Kell and VPS13A binding protein)
- ATP6V0A2 (ATPase H+ transporting V0 subunit a2)
- DAPK1 (death associated protein kinase 1)
- CMPK1 (cytidine/uridine monophosphate kinase 1)
- ATXN2L (ataxin 2 like)
- CCND2 (cyclin D2)
- NOTCH1 (notch receptor 1)
- HNRNPL (heterogeneous nuclear ribonucleoprotein L)
- NABP2 (nucleic acid binding protein 2)
- COL18A1 (collagen type XVIII alpha 1 chain)
- CCR9 (C-C motif chemokine receptor 9)
- CCNA1 (cyclin A1)
- KIR3DL1 (killer cell immunoglobulin like receptor, three Ig domains and long cytoplasmic tail 1)
- HBS1L (HBS1 like translational GTPase)
- IL13RA1 (interleukin 13 receptor subunit alpha 1)
- TAF1D (TATA-box binding protein associated factor, RNA polymerase I subunit D)
- BNIP3 (BCL2 interacting protein 3)
- WASHC3 (WASH complex subunit 3)
- PRKCQ (protein kinase C theta)
- ATP6V1F (ATPase H+ transporting V1 subunit F)
- CHRDL1 (chordin like 1)
- C2orf72 (chromosome 2 open reading frame 72)
- IL22RA1 (interleukin 22 receptor subunit alpha 1)
- EGFR (epidermal growth factor receptor)
- PROS1 (protein S)
- GRM1 (glutamate metabotropic receptor 1)
- GOLGA1 (golgin A1)
- ACKR4 (atypical chemokine receptor 4)
- ATF7IP (activating transcription factor 7 interacting protein)
- DST (dystonin)
- ADAMTS7 (ADAM metallopeptidase with thrombospondin type 1 motif 7)
- HES1 (hes family bHLH transcription factor 1)
- CAPRIN1 (cell cycle associated protein 1)
- ZNF586 (zinc finger protein 586)
- CDK16 (cyclin dependent kinase 16)
- ITFG1 (integrin alpha FG-GAP repeat containing 1)
- OGDH (oxoglutarate dehydrogenase)
- GADD45A (growth arrest and DNA damage inducible alpha)
- TEDC2 (tubulin epsilon and delta complex 2)
- ZNF862 (zinc finger protein 862)
- TRIM2 (tripartite motif containing 2)
- ZNF512B (zinc finger protein 512B)
- GHR (growth hormone receptor)
- BAX (BCL2 associated X, apoptosis regulator)
- RETREG2 (reticulophagy regulator family member 2)
- GABRA6 (gamma-aminobutyric acid type A receptor subunit alpha6)
- NSG2 (neuronal vesicle trafficking associated 2)
- BZW1 (basic leucine zipper and W2 domains 1)
- ZNF813 (zinc finger protein 813)
- DKC1 (dyskerin pseudouridine synthase 1)
- DAP (death associated protein)
- CD93 (CD93 molecule)
- ISOC1 (isochorismatase domain containing 1)
- HMOX2 (heme oxygenase 2)
- APOE (apolipoprotein E)
- MTERF3 (mitochondrial transcription termination factor 3)
- WWC2 (WW and C2 domain containing 2)
- RPA1 (replication protein A1)
- EIF2D (eukaryotic translation initiation factor 2D)
- CD58 (CD58 molecule)
- AGO1 (argonaute RISC component 1)
- ARHGAP28 (Rho GTPase activating protein 28)
- APBB2 (amyloid beta precursor protein binding family B member 2)
- CSF2RA (colony stimulating factor 2 receptor subunit alpha)
- CPNE6 (copine 6)
- CA12 (carbonic anhydrase 12)
- GORASP2 (golgi reassembly stacking protein 2)
- NAXD (NAD(P)HX dehydratase)
- ALMS1 (ALMS1 centrosome and basal body associated protein)

Down-regulated or lower (102):
LYRM1, ARID5B, KNG1, KCTD5, OXA1L, MNAT1, B3GALT1, DYRK1B, FBXO28, RECK, BABAM2, ZNF395, NUS1P3, CCHCR1, KHDC4, FGA, CASP3, LINC01565, SH3BP5, CAPZB, CPSF7, RMC1, CCNH, AKIRIN2-AS1, DNAI2,
AIMP2, DMAC2L, DAXX, AMD1, CSPG5, EIF3M, TMCO1, ASPN, AASDHPPT, TPI1, CYTH2, TCERG1, ALX3, PTGES, HAO1, ACTR2, DNAH17, RFX5, ADD3, MST1R, CD28, ADM, CDK5RAP3, AP1M2, BAMBI,
ARL3, PDE4DIP, MAPKAPK2, RAC2, CCDC25, ARHGAP25, ACVR1, SMNDC1, DDX3X, COA1, FTSJ1, GNPDA1, EHMT1, GAPDH, CISD1, ELAC1, ABLIM1, CTRL, PTPN1, GET1, KBTBD2, CRYZ, ALMS1, RPN1, LPCAT4,
ASGR1, JPT2, JMJD6, CCL5, AP3D1, NUSAP1, NTRK2, AKR1A1, TERF2IP, CLEC7A, KCNK15, BIN1, EIF4A1, HLA-DMA, APC2, ACTR5, PCM1, ATP6V1D, FAM149B1, AKTIP, ACYP2, TP53BP1, FDFT1, VIPAS39, PHKG2,
H2AC8, AICDA
